Gene list: K562 KI8751 1ΜM 24H
Species: Homo sapiens
Database: Enrichr library Sciplex Drug Perturbation Signatures 2025
Set type: genes differentially expressed after treatment with a drug or compound
Resource: https://jaspar.elixir.no/

Up-regulated or higher (500):
TUSC3, CDC27, INVS, FCHSD2, RSRP1, USP34, PTAR1, TTLL10, RPL7A, RPL13A, DYNC2I2, TNRC18, GTF2IRD1, FBXO42, DIP2A, UBE2H, MYCBP2, MUSK, CDK19, LCOR, ATP2A3, XRN1, DPM1, VWA8, RPS6,
LDLR, PIAS1, LMNA, GMPR, TFRC, PFKFB4, IMMP2L, MXI1, MOV10, ZNF292, SSR1, USP3, ERCC3, ARID3A, WASF2, SAR1A, SERTAD2, DARS1, ZNRF1, HDAC1, KDM4B, HSPA9, PSMA1, FIRRM, RPL8,
TBC1D9B, GLG1, RUNX1, MAPRE3, RAB6A, TUBA1B, LIMD1, RHD, RYBP, WARS1, LRP10, ZEB2, PPT1, RACK1, SH3GL1, BRIP1, MTDH, CBFB, KDM7A, PDE3B, ANXA4, KCTD20, TAPT1, IGF2BP1, NME7,
POM121, KANSL1, SMC5, DOK7, FAM13A, ATP5F1B, HNRNPD, MAP2K2, TVP23B, HIP1, SFTPA2, THUMPD1, FAM193B, HIPK2, BCAP31, FASTKD1, DOP1B, TMEM43, PCDH9, SLC25A21, PABPC1, TMEM230, MYLIP, CLYBL, ARID1A,
NSD1, AGAP1, SEPTIN6, PPP1R9B, CMBL, SLC39A14, ITGA2B, PPP2R2A, ZBTB35, RHOBTB3, R3HDM2, ARID4B, UXS1, RBL1, KDM4C, PACSIN2, RICTOR, ITFG1, SLC23A1, RB1CC1, DLGAP4, PI4KA, FKBP8, CRLS1, MAP3K20,
SLC25A37, RPL38, MTMR9, PRPSAP1, PRR11, RPLP0, RANBP10, KIF13B, NOL4L, TXNRD2, VASP, MTOR, KIAA1958, GABPB2, EIF3A, ORC3, SMG5, FADS2, PLOD3, MTREX, NCAM2, RNF24, KMT2A, RPL15, HSPA5,
MBD5, F8, TMED3, HBG1, NTAQ1, GCN1, FBXO34, SERBP1, ZNF609, ADNP, COPG1, HSP90B1, FAM13B, ANKLE2, PLEKHA5, MCM7, HSP90AA1, PDIA4, BLVRB, CTCF, ARF1, EIF3K, ZBTB38, RPS5, RPS11,
NPEPPS, GTF2H3, CTSD, PTTG1IP, CR1L, USP47, SLC30A5, GALNT11, UQCRC2, CENPF, RPS3A, PCNP, PCMT1, PLA2G12A, BHLHE40, TFPI, PUM1, SF3B1, EFTUD2, QKI, RAI14, ST8SIA6, GALNT6, PEX14, SQSTM1,
LGALS8, DENND4A, ZC3H13, CDK6, DNAJC16, KDM5B, CREB3L2, ST3GAL3, RBM33, RPL23, PDIA3, BMPR2, USP22, ANK3, FBXO11, FTH1, FTL, SOD2, TXNDC12, PROC, MON2, DOCK9, CLIP1, FER, TMEM267,
ZBTB20, TEAD2, THAP7, CLPX, PTP4A2, NPL, TGM2, TASOR2, TBL1XR1, YWHAZ, MCAM, MAP3K5, STIL, UBAP1, NUDT3, TGFB1, BLZF1, SNX13, ABCC4, IARS1, DENND1B, GMPS, RAB1A, TMEM167A, SMAD2,
WDR45, PRKN, OGDH, FBXL17, RARS1, RPS2, SENP6, TOP2A, PRKCA, RPS7, P4HB, GRB10, GOLGB1, P2RX1, RPLP1, BRD2, U2SURP, RTCB, TRIP12, MYO16, TRA2A, DEPDC5, SNX4, RAB31, ZCCHC7,
TM9SF3, KDM1A, STAT5B, SRRM1, HMGCS1, CCM2, CD81, LRBA, TCF12, ZRANB3, MLEC, LUC7L3, NALF1, RIPOR3, PYDC1, LBR, SNX25, NEB, RNF34, CMSS1, UBE4A, BMP2K, ARHGAP21, ZBTB40, ZFPM2,
CPEB1, DDX56, LTBP1, SLC6A8, ADAMTS14, WWOX, MECR, NEDD4, PRKDC, CMC4, ABHD5, NUP62, CCNI, CENPP, TBCK, NOL11, MPG, RHOG, TCERG1, MRPL13, PARD3, EEF1A1, PROS1, XPO1, MCM4,
SSR2, PHIP, LATS1, RPL5, ELP2, RFX7, STXBP5, PSMD5, RALA, ADAMTSL4, PPM1E, IL10RB, EHBP1, RPL32, ARL5A, FBXL13, CAND1, GFPT1, NCALD, USP45, TNFAIP8, ZKSCAN1, TFB2M, RABGAP1L, SLC2A3,
LRRC58, ELAPOR2, TEC, RHCE, SDCCAG8, MANBA, RPL39, ATF6, TRAPPC9, ESCO1, PDPR, CLASRP, ARHGAP24, TNNT1, TXNDC11, STEAP1B, XIAP, GOLGA2, FANCA, MECP2, SLX4IP, MYEOV, NPLOC4, PIK3C2A, CDC42BPA,
STAT3, HBG2, LTBP4, ASH2L, ZNF714, WWC2, COG5, TTC28, CYP20A1, SREBF2, PLAGL1, ERBIN, RPL18, KIAA0319L, ELAVL1, COP1, DCAF16, ZHX1, ABHD2, RPL11, SMG7, TMED9, CALU, GPC6, IQGAP1,
DDX50, PDSS2, ZMYM4, PCSK6, EGFL7, DOCK2, PPIB, CALN1, TLN1, NCOR1, TMEM41B, GOLPH3L, PRRC2B, ADGRV1, CCDC93, DGCR8, ABL1, BTN3A3, CTNND1, BCR, FBXW11, ARHGAP15, VOPP1, HLCS, SEC63,
DOT1L, FAM133B, EIF1B, MARCHF3, CANX, COQ4, HSP90AB1, RTN4, SMARCC2, CPQ, OSBP, NFE2L2, ZNF566, GOSR1, RPS6KC1, POLH, MAP1B, ATP5PF, MYO9A, XRCC6, MAPRE2, MBTPS1, CCDC66, TRIM37, BCL2L13,
CEP350, TATDN3, SKP1, SH3BGRL, FYB1, NSD2, DPP8, ZNF496, TRIM27, EPHB4, SON, STT3A, ZNF236, TEX2, OGA, SND1, SET, ANKFY1, YME1L1, NFATC2IP, UBA2, CLASP2, PDS5B, EIF3I, HIBADH,
RPS21, KIF18A, ARMC8, RB1, SPATS2, TMBIM6, MROH1, FXYD5, LIMS1, TUBB, BCLAF1, TPR, NF1, B3GALNT2, ILRUN, HDAC3, VAV1, TFDP2, HECTD1, HMGA1, PDE8A, LRSAM1, UBR3, ROCK1, EVI5

Down-regulated or lower (500):
AAGAB, AAK1, ABCC1, ABHD3, ABL2, ABO, ACBD6, ACTN4, ACTR2, ADAMTS3, ADD1, ADD3, AFF1, AGL, AGO2, AGO3, AHCYL2, AIG1, AKAP11, AKAP9, AKIRIN1, ALDH1A2, ALDOC, ALG8, AMBRA1,
ANXA11, ANXA7, AP3D1, APTX, ARHGAP11B, ARHGAP6, ARHGEF12, ARID2, ARL15, ASH1L, ASPM, ATAD3B, ATAD5, ATF7IP2, ATG13, ATL2, ATP11B, ATP1B3, ATP2A2, ATRX, ATXN10, ATXN2, AURKA, AXIN1, BAZ1A,
BAZ2A, BBS4, BBX, BCL2L1, BPTF, BRCA2, BTBD1, BTBD9, BUB1B, BZW2, CACUL1, CAPRIN1, CAPZA2, CAPZB, CARHSP1, CATSPERB, CBFA2T2, CBL, CBX5, CCAR1, CCDC6, CCDC88A, CCND3, CCNF, CCNY,
CCT6A, CD2AP, CDCA2, CDCA8, CDH12, CDK12, CDK13, CDK17, CDKAL1, CELF2, CENPK, CEP170, CEP85, CERS4, CERT1, CFAP161, CFAP20DC, CHD1, CHD4, CHD9, CHKA, CHST11, CLASP1, CMIP, CMTM4,
CNKSR3, CNOT10, COA7, COMMD10, CRK, CRKL, CRLF3, CSE1L, CSNK1A1, CTBP2, CTSC, CUL3, CUX1, DBT, DCAF10, DCP2, DDHD1, DDX10, DENND1A, DHCR7, DHX9, DIAPH3, DIP2B, DIS3L2, DLGAP3,
DMD, DMTF1, DNAJC5, DNAJC6, DNAJC9, DNMT1, DRC8, DSCC1, DTNBP1, DUS2, DYNC1H1, E2F3, EEF2, EIF2S3, EIF3H, EIF3J, EIF3L, EIF4G1, EIF5B, EIPR1, ELOVL5, EMC3, ENO1, EPRS1, ERI1,
ERP44, ESR1, ESRRB, ESYT1, EZH2, FAF1, FAM193A, FAM222B, FBXL18, FBXL20, FBXO17, FCHO2, FGF13, FLNB, FNBP1, FOXK1, FOXN2, FRRS1, FUT8, FXR1, G3BP1, GAB2, GAPVD1, GATAD2B, GBE1,
GGA2, GIPR, GLMN, GLUL, GNA12, GNPDA1, GON4L, GPC5, GPCPD1, GPHRA, GRB2, GSK3B, GTF2E2, GTF2I, H2AC6, HAUS6, HBZ, HDAC8, HM13, HMBOX1, HNRNPA3, HNRNPU, HOMER1, HP1BP3, HPCAL1,
HSPG2, HYCC1, IGF1, IGF2BP2, IGF2BP3, IKBKB, INTS6, IPO7, JMJD1C, JUND, KANTR, KARS1, KCNQ5, KDM2A, KDM5A, KHSRP, KIF13A, KIF14, KIF21A, KIF2A, KLHDC10, KMT2C, KNL1, KNTC1, KPNA1,
KRI1, KRIT1, KTN1, LARP4, LCORL, LDAH, LIMA1, LIN54, LIN9, LMBR1, LRIF1, LRRFIP1, LYPLA1, MACF1, MACROD1, MAML2, MAML3, MAN1A1, MAPK1, MAPK8, MARCHF6, MBOAT7, MCCC2, MCU, MDN1,
MED13L, MED15, MEIS2, MFSD11, MINDY2, MKI67, MOB3B, MPZL1, MRPS27, MRTFB, MRTO4, MSI2, MTCL2, MTF2, MTMR3, MYB, MYO19, MYO9B, N4BP2L2, NAP1L1, NARS2, NBAS, NCK2, NCKAP1, NCOA3,
NDC1, NDFIP1, NETO2, NF2, NFAT5, NFATC3, NLK, NMU, NOL10, NOL9, NOP56, NR6A1, NRDC, NRF1, NSD3, NSRP1, NT5C3A, NUDC, NUP153, NUP43, ODR4, OLA1, OSBPL3, OSBPL6, OSBPL9,
PACS1, PAFAH1B1, PARD3B, PCED1B, PCNT, PEAK1, PEX26, PHC3, PHTF2, PIBF1, PICALM, PITRM1, PKM, PLCD1, PMPCA, PNPT1, POLR3A, POT1, PPM1B, PPM1F, PPM1G, PPME1, PPP2R5A, PPP2R5E, PPP6R1,
PPRC1, PRKAR2A, PRKCB, PRPF38B, PRPF40A, PRRC2C, PSMD2, PSME4, PTBP2, PTPN2, PTPN4, PTPN7, PTPRA, PTPRJ, PUS7, QRICH1, R3HDM1, RAB11FIP1, RAB7A, RABGAP1, RANGAP1, RAP1B, RASSF3, RBBP8, RBM15,
RBM25, RBM6, RCC1, RCL1, RCOR1, RELN, REPS1, RERE, REST, RFX3, RHEB, RHOA, RHOT1, RLF, RNF38, RNF4, RPL22, RPL23A, RPL28, RPL7L1, RPLP2, RPRD1A, RPS19, RPS27A, RREB1,
RRM2, RRP15, RSL24D1, RUBCN, RUVBL2, SACK1A, SAMD4A, SAMD8, SAMSN1, SBNO1, SCAND3, SCFD1, SCG3, SCLT1, SCN9A, SEL1L, SERPINA2, SESN1, SETD5, SGMS1, SIK3, SIPA1L1, SLC16A1, SLC20A2, SLC25A3,
SLC6A6, SLC7A5, SMAP2, SMARCC1, SMC4, SMG1, SMYD3, SNAP29, SORT1, SOS1, SPAST, SPRED1, SRMS, SRPK1, SRPK2, SRSF4, SSBP2, STAMBP, STAT1, STON2, SUPT5H, SUSD1, SYNJ2, TAF15, TAF3,
TAMM41, TAOK3, TBC1D12, TBC1D22B, TBC1D23, TBK1, TCP1, TDG, TESK2, TFCP2, TGFBR1, TGOLN2, THEM4, TIMP1, TJP1, TLK1, TM7SF3, TMEM116, TMEM131, TMEM135, TMEM63A, TNFRSF10A, TNKS, TOP3A, TOR1AIP2,
TOX4, TPM3, TPST2, TRIM44, TRPC4AP, TRPM7, TSC22D2, TTC21B, TTF1, TYW1, UBAC2, UBE2D2, UBE2E3, UBE2G2, UBE2K, UBE2R2, UBE3C, UBR1, UBR4, UBXN7, UGDH, UGGT2, UNC13B, USP32, UTP18,
VAPB, VCL, VDAC2, VKORC1L1, VPS39, WDR44, WTAP, XBP1, XRCC5, YES1, YTHDC2, ZC3HC1, ZFAND3, ZMYND8, ZNF146, ZNF277, ZNF282, ZNF3, ZNF326, ZNF346, ZNF398, ZNF638, ZNF644, ZNF789, ZYG11A
